Organism: Homo sapiens
Source: Harmonizome dataset LINCS L1000 CMAP CRISPR Knockout Consensus Signatures
Set type: gene perturbation
Association: gene-gene associations by differential expression of gene A following perturbation of gene B
Measurement: gene expression by L1000 assay

Increased expression (250):
GNAS, MT1F, ISG20, RGCC, MT1HL1, CA2, MT1E, MT1H, ABLIM1, MT2A, MT1G, IFI27, S100A10, ANXA1, IFITM1, UCHL1, CDKN1A, EMX2, IFITM3, SLPI, FOXG1, FCGBP, TNFAIP3, ID3, RNASET2,
MT1X, MAL, IFIT1, PLAUR, NEBL, SLC2A5, HSPD1, ATF3, SIRT3, DIRAS3, FOLR1, TFPI2, FABP7, GAP43, MCL1, KLF6, PGAM1, RNF167, CADM1, ACAT2, EDN3, CASP10, GDI2, PMP2, MAP7,
COG7, ID4, PTHLH, CXCL8, MSX1, BAALC, PEG10, SGK1, BBOX1, ETNPPL, SP100, NPM1, DEFB1, TOX, ZFP36L2, PMAIP1, IL6ST, SPON1, AGPS, CX3CL1, ASCL1, TACSTD2, CCNG1, RPP40, SCGB2A1,
SGCB, SCNN1A, ITM2C, ALCAM, STON1, SST, RCN2, NSA2, MRPL18, AREG, EIF2S3, ABCG2, SPRR3, TRIM22, PCSK1, BTG3, AKAP8, CXADR, GPM6A, MVP, SP110, RPL26L1, MBD1, B2M, TNFRSF10B,
PPP2R2B, CDH2, MEN1, PEG3, SCRG1, CARHSP1, KRT5, GLIPR1, PRKD3, ID1, KCNJ16, SAT1, CTSB, HACD3, RCAN1, RIGI, PCSK1N, KLF4, ARHGEF3, TNFSF10, FAM171A1, PCDH9, MAP1LC3B, GFAP, TXNDC9,
H2AC6, PADI2, PPA1, ELL2, NEDD9, PRSS8, RGS10, IFI44, TPM4, WIPI1, TAC1, RETREG1, HACD1, RRAS2, YPEL5, OPTN, ESR1, EIF5B, HIGD1A, CPE, ATP5F1C, WIF1, RIPK2, UBE2L6, POLDIP2,
EIF2S2, NFKBIA, EIF3F, LYPD1, SRPX2, EIF5, STAT1, COX7A2L, ATP5F1E, DKK3, LEPROT, FZD3, GPRC5A, ABAT, LRRN3, ITGB6, CEMIP, EDEM2, ERGIC2, GAL, MXRA7, AKIRIN1, RBMS1, GASK1B, NDFIP1,
DNAJC10, ANXA11, DLST, SH3BGR, TM4SF1, HEY1, GBP2, HSP90AA1, PI3, SERPINB8, ANO10, ZNF165, TENT5A, LZTS3, KLK10, ISG15, MICB, ERGIC3, IPO7, SELENOT, LY96, PPIG, SP140L, KRT81, MYO1C,
AHCY, DOK5, ATG5, GOT1, SNHG32, ANXA2P2, SNX3, ERP44, CRABP2, PDE8B, CHPT1, IFIT3, CD59, FERRY3, HSD11B2, MTIF2, BMP7, ANXA2, DHTKD1, DAZAP2, CLCA4, CLIC5, SLC2A3, CNN2, MAGI2,
LINC00623, CFI, EIF3H, DAXX, RTP4, MRPL19, CAMTA1, CDC42, PRKCQ, CEACAM1, CSPG5, NEU1, MYO5A, PTPRO, ARF3, PABPC3, HPD, CLEC2B, FABP1, SPATA2L, GPM6B, TM9SF3, TCTN3, RPL14, CRABP1

Decreased expression (249):
RPS4Y1 ZBTB18 TPSAB1 MMP1 ACSL1 FBLN1 CCL19 PLXNB2 AGR2 AEBP1 COL6A2 COL15A1 AKR7A2 TFF3 ACADVL DPYSL2 APOD PMP22 RAPSN HPGD SPON2 RTN2 DEGS1 MLPH FIS1
DAPK1 PRKAR2B TBC1D9 G0S2 GREM1 RRAGA JCHAIN SRC NFATC3 CTSH HMGCS1 NTS GAS1 ELN SERPINF1 SKIC2 HOXC6 SERPINE2 NID2 MCOLN1 PCNA EEF1A2 FADS1 CD36 COLEC12
CYB5A KDM5D PLA1A SLC37A4 SLIT2 FBLN2 TMSB15A BAHCC1 SFRP1 KIAA0930 CPA3 SSBP2 LYZ TBC1D4 EREG CCNG2 TOX3 ADH1B KANK2 ARID1A FASN EIF1AY EML3 CILP FSTL1
GNA11 PDZRN3 SAMSN1 COL6A3 PMEL SKP2 CLGN PPL KRT19 SMYD3 ITGA7 PLA2G7 CROCCP2 SRD5A1 CSF2RB INSIG1 CCNL2 CPB1 ABCC4 DPT MGLL LUC7L3 PRG2 NSD2 CENPB
CENPM DGKZ LTBP2 FEN1 SQLE ZNF423 ACKR1 ISL1 ATG4B DCT GATA2 TMEM164 PAXIP1 COX7A1 SLC29A1 BASP1 DDAH1 CLC PCGF3 C7 MYH11 TARDBP FGFR3 GGA1 RAMP1
TRPM4 CCP110 STK25 TMX4 ARHGEF40 BICC1 RARRES2 WDR13 C2CD5 CYP1B1 PFKL PDGFRB TM4SF4 LMNB2 MCM7 TNFAIP2 CFD CENPT GRAMD4 LGR5 LAMB2 PKD1 PLCB3 INTS1 MAD2L1
ANKRD10 MICALL2 RBM10 MAN2C1 KIF18B NAV3 KAZN RERE PTPN13 CDK13 NEFH RXRA CAMKK2 TRIB2 PILRB H1-0 PDGFC PLCXD1 LBR HAUS3 GNG12 TNNI2 PACSIN2 PIR MOK
GLOD4 TM7SF2 IRAG2 HSD17B4 NAXD NCAPD3 ASPN SPINK1 ADO OTUD3 PDLIM5 TMC5 MAOA CST3 TNFAIP8 RPA1 MCM5 PPP3CA PDGFRL RAD9A SUV39H1 P4HB MAGED1 CDK5RAP3 DNAJA3
SMARCA4 TXNIP PHKA2 ATP2A3 PTP4A2 SPRY1 DNMT3A AADAC VWF DPM3 ZBTB7A IGF2BP3 PTP4A3 ICAM2 PANK3 CITED2 MN1 GABRE STXBP2 HS3ST1 EFHD2 PNPLA6 PHGDH METRN ZNF217
REC8 BSG CERK MEIS2 APMAP NBL1 LY6E ATP5ME MFHAS1 THAP9-AS1 ADAM9 ENPP2 SLC4A2 LOXL1 CBX5 HDC TENT4A TNS3 TSC2 CCDC92 DACT1 KIF20A REX1BD IFT81

Set: IGSF9
immunoglobulin superfamily, member 9.  (NCBI Entrez Gene Database, 57549)
Link: https://ncbi.nlm.nih.gov/gene/57549
